Organism: Rattus norvegicus
Source: Enrichr library DrugMatrix
Set type: genes differentially expressed in rat or human cells and tissues after a compound
Resource: https://ntp.niehs.nih.gov/drugmatrix/

Up-regulated or higher (322):
Tnfrsf12a, Dstn, Tob2, Mtus1, Tmem50a, C1h19orf81, Higd1b, Tcp11l2, Acat1, Csrp3, Cdv3l1, Dsp, Ccl2, Tspan12, Irf7, Depp1, Ssb, Tmem82, Bsg, Coq7, Aqp7, Rps20, Hrc, Gpc1, Dmac1,
Herpud1, Fkbp1a, Folr1, Psmb9, Wbp1l, Chchd3, Grpel1, As3mt, Prdx1, Prkar1a, Fabp4, Gadd45a, Hadhb, Cox17, Sgcb, Mrpl15, Mrpl16, Churc1, Pabir1, Dusp11, Tbca, Ndufa10l1, Ptcd3, Ndfip1, Ccdc80,
Tmed9, Cebpd, Hddc3, Slc25a20, Ccdc141, Cox8b, Tomm20, Tfam, Timm10, Psme2, Acot13, Adora3, Cct2, Eif3h, Rnf139, Kdelr1, Tmem11, Mif, Ifrd1, Ppp2ca, Pxmp2, Txn1, Khdc4, Anxa1, Rdh14,
Mgp, Rrad, Pttg1ip, Vegfb, Rpl32, Vps51, Fgf9, Gatad2b, Tagln2, Eif2b4, Rps3a, Cox7b, Arl8b, Zfyve21, Oas1k, Timm23, RGD1561181, Ppif, Rpl12, Ndufs2, Ndufb7, Trir, Cmbl, Uqcc2, LOC685548,
Hnrnpk, Ilk, Rab5if, Id1, Ctnnal1, Fh, Popdc2, Cmc1, Apol9a, Lgals1, Rps8, Dgcr6, Hsd17b10, LOC120101643, Tpm1, Stt3b, Tgoln2, Rpsa, Mfn2, C1h11orf58, Tagln, Ugp2, Dph3, Cox18, Ldhal1,
Naxe, Npm1, Akt2, Gclm, Ldha, Cops9, Mat2b, Psma6, Lmcd1, Fahd2a, Hspe1, Nme2, Fmc1, Ctbs, Ppp1cc, Ndufa3, Eef2, Cyb5b, Rsrc2, Rps10, Hadh, Iqsec2, Fos, Abra, Fam162a,
Acta2, Cstb, Spink8, Tppp3, Ndufaf3, Ndufb8, Rheb, Cox14, Mrps14, Calm2, Nudt7, S100a4, Rps5, Lrpprc, Psmb2, Scn7a, Kcnt1, Cox5a, Smim7, Decr1, Pdk1, Chpt1, Rps17, Uqcrh, Pts,
Lama4, Spop, Snn, Lamtor2, Lypla1, Fbxw5, Ran, Ndufa5, Amfr, Selenof, Lyz2, Bst1, Psmc1, Jtb, Anpep, Sesn1, Ybx1, Cryab, Akr1b1, Ccn2, Rpl35a, Ndufv2, Mrps30, Uqcrc2, Rpl39,
Ypel3, Itgb1bp2, Sar1b, Park7, Rps11, Vim, Mxd4, Rbis, Tarbp2, Ubqln4, Mrpl32, Esam, Ccl6, Idh3g, Selenow, Atp5mc1, Dyrk2, Mrpl18, Slpi, Tnni3, Septin2, Lamtor1, Atf3, Cav3, Mrpl50,
Tsc22d1, Smim26, Hprt1, Atp5pb, Sod1, Ctsh, Snrnp27, Lgals3, Dalrd3, C1qa, Mdh2, Atp6v1f, Chrac1, Mybpc3, Mpc1, Anxa5, Nfib, Psmb4, C1qb, Mgmt, Alas1, Nptn, Glrx3, Adi1, Ltap1,
Selenom, Anxa2, Sub1, Rps7-ps20, Clpp, Hspa8, Nnt, Tmem223, Rps6, Mrpl53, Sertad1, Polr2g, Rpl29, Mrps35, Ccng1, Rnaset2, Psma2, Kdelr2, Ciao2a, Snrpel1, Atp5mf, Ifngr1, Slc4a1ap, Npc2, Plaat3,
Eif4a1, Cdc50a, Hmgb1, Napg, Prdx2, Mrps28, Prph, Vdac3, Nedd8, Pdcd6ip, Hdip1, Brox, Habp4, Dnajc15, Mmp14, Tpt1, Lamb1, Ndufaf8, Luc7l2, Exosc4, Btg2, Ndufs7, Ramp2, Ldhb, Myl3,
Psma4, Tnfsf12, Bola1, Pln, Col4a5, Pfdn2, Glod5, Retreg1, Hspb8, Gpx3, Rmdn1, Ppp1ca, Arf5, Higd2a, Xirp1, Ndufs6, Timp2, Rpl13a, RGD1565157, Vps29, Coq3, Cfl1

Down-regulated or lower (278):
Cox15, Bckdk, Ddit4l, C1qbp, Cs, Cul3, Prps1, Sypl1, Sert1, Ntaq1, Mllt6, Rnf10, Btbd1, Rps19, Kank1, Atp5mc3, Tmem50b, Ahdc1, Zeb1, Plpp3, Sparcl1, Trim72, Hspb7, Pitpnb, Cdk19,
Acadm, Cd74, Egln1, Esd, Psmd2, Hspb6, Tpm4, Lsm14a, Pkdcc, Klc2, Alas2, Cdk11bl1, Bpnt1, Pgam1, Perp, Ctdsp1, Cisd1, Mfge8, Dnpep, Armcx3, Rhot1, Trpc4ap, Gbe1, Banf1, Pole4,
Rere, Ube2z, Emc2, Tubb4b, Ckm, Ccnd2, Ndufb11, Wbp2, Mmp15, Tjp1, Retsat, Tmem38a, Mypn, Sdcbp, Vegfa, Sod2, Cidea, Rab29, Irx4, Slc12a7, H1f0, Psmc2, Atp1b1, Phldb1, LOC100125365,
Pcbp1, Gja1, Atp5f1a, Pom121, Dst, Pnpla2, Srsf5, Kansl3, Acta1, Thada, Pde4dip, Adamtsl4, Prc1, Txnip, Cpd, Phb2, Dram2, Mavs, Hbs1l, Cavin1, Rcan2, Nploc4, Ldb3, Arl6ip5, Ppp1r18,
Actn2, Hk1, Ybx3, Stau2, Swi5, Cav1, Shmt2, Cavin3, Rab11b, Lzts2, C13h1orf115, RT1-Da, Tmem14c, Ctbp1, P4hb, Phpt1, Mlip, Hmgn3, Larp4b, Slc38a2, Dusp7, Kgd4, Tspan3, Mrps7, Tomm22,
Tsc22d4, Gspt1, Pgk1, Fhl2, Trim28, Klf9, Hibadh, Ankmy2, Shb, Nptxr, Kat2b, Gask1b, Copa, Hhatl, Echs1, Fth1, Myadm, Agl, Dock9, Efnb3, Ppp1r3c, Eef1b2, Wsb2, Ptpn11, Ltbp4,
LOC690109, Idi1, Bzw2, Dhrs11, Cxxc5, Coa5, Tsen34, Rbm39, Pnrc1, Apln, Csde1, Adprhl1, Pdk2, Cyb5a, Ndufb10, Akr1a1, Babam2, Atp5f1d, Rtl8a, Pacsin2, Nsmaf, Wdr13, Pkig, Vdac2, Cycs,
Anapc2, Ntm, Itm2c, Uncx, Penk, Kansl2, G0s2, Acy1, Atp5f1c, Snx3, Pmpca, Atp5po, Ccdc47, Jup, Clu, Oxa1l, Icam2, Fech, Mef2a, Tmed2, Hmga2, Tmem147, Dlc1, Mbd3, Rps15,
Ppp2r1b, S100a1, Pacc1, Rbpms2, Immt, Ddx24, Isg20l1, Cox10, Mrfap1, Acaa2, Mgat3, Serpinh1, Anp32a, Adam15, Ctsd, Rpl23, Srrm2, Cpt1b, Hspa5, Slc25a3, Micos10, Nexn, LOC312678, Atp5mc2, Macrod1,
Ddx6, Bag3, Fcf1, Mknk1, Tmem65, Abca1, Gnat3, Napa, Slc35f5, Sf3b2, Sparc, Clpx, Copz1, Rpl10a, Efr3a, Phospho1, Apoo, Ufl1, Cpne3, Fhl1, Rpl10, Snw1, Klf4, Tnni3k, Acsl1,
Slc48a1, Psma1, Pnpt1, Wdr83os, Rbbp6, Ndufb5, Sdhb, Rrp7a, Sorbs2, Cops4, Mylk3, Prkar2a, Itga7, Nedd4, S100a16, Rpl6, Igfbp5, Tfrc, Bckdhb, Pgap6, Anp32e, Lman1, Tcp1, Tns1, Stx6,
Ube2j2, Rab11fip5, C20h6orf136

Set: Sparteine-33 mg/kg in Water-Rat-Heart-1d
